# CRCGN014_HEPG2_24H:E02

Organism: Homo sapiens
Source: Harmonizome dataset Carcinogenome Chemical Perturbation Carcinogenicity Signatures
Set type: small molecule perturbation
Association: gene-small molecule perturbation associations by differential expression of gene following small molecule perturbation
Measurement: gene expression by L1000 assay

methapyrilene 20.82 um perturbation at 24 h in HEPG2 (Carcinogenome)

Increased expression (30):
- RPL39L (ribosomal protein L39 like)
- MAP7 (microtubule associated protein 7)
- P4HTM (prolyl 4-hydroxylase, transmembrane)
- BACE2 (beta-secretase 2)
- GSTZ1 (glutathione S-transferase zeta 1)
- GPER1 (G protein-coupled estrogen receptor 1)
- NOTCH1 (notch receptor 1)
- ADRB2 (adrenoceptor beta 2)
- UBQLN2 (ubiquilin 2)
- ABHD6 (abhydrolase domain containing 6, acylglycerol lipase)
- ABCC5 (ATP binding cassette subfamily C member 5)
- STAP2 (signal transducing adaptor family member 2)
- ADGRE5 (adhesion G protein-coupled receptor E5)
- IKBKE (inhibitor of nuclear factor kappa B kinase subunit epsilon)
- PPARG (peroxisome proliferator activated receptor gamma)
- EPN2 (epsin 2)
- LSR (lipolysis stimulated lipoprotein receptor)
- SLC27A3 (solute carrier family 27 member 3)
- GATA2 (GATA binding protein 2)
- GADD45A (growth arrest and DNA damage inducible alpha)
- DCUN1D4 (defective in cullin neddylation 1 domain containing 4)
- DYNLT3 (dynein light chain Tctex-type 3)
- LCN2 (lipocalin 2)
- FOXJ1 (forkhead box J1)
- KIF20A (kinesin family member 20A)
- SLC35D2 (solute carrier family 35 member D2)
- HPGDS (hematopoietic prostaglandin D synthase)
- NOSIP (nitric oxide synthase interacting protein)
- TBXA2R (thromboxane A2 receptor)
- PPP1R2 (protein phosphatase 1 regulatory inhibitor subunit 2)

Decreased expression (25):
- LDHD (lactate dehydrogenase D)
- TLR4 (toll like receptor 4)
- ITFG1 (integrin alpha FG-GAP repeat containing 1)
- MRPS16 (mitochondrial ribosomal protein S16)
- FASTKD5 (FASTK mitochondrial RNA regulator 5)
- HACD3 (3-hydroxyacyl-CoA dehydratase 3)
- IARS2 (isoleucyl-tRNA synthetase 2, mitochondrial)
- DNTTIP2 (deoxynucleotidyltransferase terminal interacting protein 2)
- FIS1 (fission, mitochondrial 1)
- SNX11 (sorting nexin 11)
- EGF (epidermal growth factor)
- CCNB2 (cyclin B2)
- SLC35F2 (solute carrier family 35 member F2)
- ZMIZ1 (zinc finger MIZ-type containing 1)
- PTPRK (protein tyrosine phosphatase receptor type K)
- ITGB1BP1 (integrin subunit beta 1 binding protein 1)
- EIF5 (eukaryotic translation initiation factor 5)
- VCPKMT (valosin containing protein lysine methyltransferase)
- DHRS7 (dehydrogenase/reductase 7)
- WASHC4 (WASH complex subunit 4)
- MBD1 (methyl-CpG binding domain protein 1)
- RAI14 (retinoic acid induced 14)
- ZNF12 (zinc finger protein 12)
- STAT1 (signal transducer and activator of transcription 1)
- SUPV3L1 (Suv3 like RNA helicase)
